Organism: Rattus norvegicus
Source: Enrichr library DrugMatrix
Set type: genes differentially expressed in rat or human cells and tissues after a compound
Resource: https://ntp.niehs.nih.gov/drugmatrix/

Up-regulated or higher (319):
Abcb11, Abhd14b, Acly, Acsl4, Acta2, Adi1, Agt, Ahcy, Ak3, Akr1a1, Akr7a3, Alas1, Anp32a, Aox1, Ap2m1, Apoa2, Arf4, Tat, Atf3, Atp5mf, Atp5pb, Atp5po, Azgp1, Bag3, Bkgd,
Bola1, Brd2, Bsg, Btg2, C1qa, C1qb, C1qbp, C4bpa, Canx, Cbs, Ccdc47, Cd14, Cd302, Cdh17, Cdkn1a, Cebpa, Cela1, Cept1, Ces1c, Cfl1, Chka, Cldn3, Clu, Copb2, Cops9,
Cox19, Cox5a, Cp, Creg1, Crem, Ctsc, Ctsl, Cyb5a, Cycs, Cyp2a2, Cyp2c11, Cyp2c22, Cyp2c6, Cyp3a18, Cyp3a23-3a1, Cyp3a9, Cyp51, Dazap1, Dcxr, Ddc, Degs1, Dennd5a, Uox, Dstn, Ebpl,
Eif4a1, Eif4ebp1, Eif5, Emc3, Enc1, Enpp3, Ephx1, Esd, Ethe1, F10, Fam32a, Fam3a, Fkbp11, Fkbp1a, Fos, Foxa2, Ftcd, Gadd45a, Gamt, Gchfr, Gck, Gclc, Gclm, Gda, Glod5,
Glyatl2, Grhpr, Gsta2, Gstm1, Gsta3, Gstt3, Haao, Hacl1, Herpud1, Hhex, Hmgcr, Hmgcs1, Hmgn1, Hmox1, Hprt1, Hsd17b12, HSD3B, Hsd3b7, Hspa5, Hspa8, Hspb8, Hspe1, Icam1, Ier2, Ifrd1, Igfbp2,
Impa1, Inmt, Insig2, Irak1, Isyna1, Jagn1, Junb, Kdelr1, Kdelr2, Khk, Klf6, Pnp, Kmo, Lamp1, Lamtor1, LOC120101643, LOC120102456, LOC679725, Lrpprc, Lurap1l, Mal2, Manba, Manf, Mat1a, Mbl1,
Mgst1, Micos10, Mif, Minpp1, Mpst, Mrpl17, Mrpl18, Mrps30, Msmo1, Mst1, Mtarc1, Myh9, Ndel1, Ndfip1, Ndufa5, Ndufb11, Nedd8, Nherf1, Ninj1, Nipsnap1, Nlgn2, Nme1, Nme2, Nob1, Nop58,
Npm1, Nrbp2, Nudt4, Oas1k, Orm1, Os9, Osbpl9, Osgin1, P4hb, Pbld1, Pcbp1, Pdcd2, Pdlim1, Pgam1, Pgk1, Pgrmc1, Phlda3, Plg, Pnrc1, Pon1, Popdc2, Ppan, Ppcs, Ppif, Ppm1a,
Ppp1r3c, Ppp2ca, Ppp3r1, Ppp4r3a, Prdx1, Proc, Prodh1, Psma1, Psma2, Psma4, Psma5, Psma6, Psmb2, Psmb3, Psmb7, Psmc1, Psmc2, Psmc4, Psmd2, Psmd3, Psmd9, Psme1, Pttg1ip, Rab11a, Rab5if,
Rack1, Rad23b, Rapgef5, Retreg1, RGD1561181, RGD1564906, Rheb, Rhoa, Rnf139, Rnf5, Rnls, Rpl10, Rpl10a, Rpl23, Rpl32, Rpl39, Rps10, Rps15, Rps20, Rps3a, Rps6, Rraga, Sar1b, Sdc2, Sec11a,
Sec22b, Sec23b, Sephs2, Serp1, Serpina10, Serpina3n, Shfl, Slc22a1, Slc22a18, Slc25a20, Slc25a25, Slc25a3, Slc27a2, Slc2a2, Slc37a4, Slc38a2, Slc38a3, Slc39a4, Smim14, Sod1, Sod2, Srm, Srsf11, Srsf5, Srxn1,
Ssr2, Stbd1, Sub1, Suclg1, Sult1b1, SULT1C1, Sult1e1, Tacr1, Tbca, Tgoln2, Timcc, Timm13, Tmed10, Tmed2, Tmed9, Tmem14c, Tmem150a, Tmem176a, Tmem205, Tmem97, Tmt1a, Tnfrsf12a, Tob2, Tpsb2, Tpt1,
Tsc22d3, Tsku, Ubald1, Ube2b, Ubqln1, Ugdh, UGT1A6, Ugt2b15, Uqcrh, Urah, Usp14, Usp18, Vps29, Vps51, Zfp189, Zfp354a, Zfp36, Zfp36l1

Down-regulated or lower (281):
Aadac, Abcb6, Abcc6, Abhd2, Abi1, Acaa1b, Acaa2, Acadl, Acadm, Acads, Acox1, Acsl1, Acss2, Adh1c, Adipor2, Adora3, Adtrp, Alas2, Alb, Aldh3a2, Aldh6a1, Amacr, Amfr, Ang, Ankrd13c,
Anxa1, Apoa1, Apoc1, Apoe, Arap1, Arg1, Arhgef19, Asgr1, Asic3, Atp5f1a, Atp5mc1, Atp5mc2, Atp5mc3, Atp6v0b, Avpr1a, Baat, Babam2, Bckdhb, Bri3, C17h6orf62-ps1, C18h18orf32, C3, C4bpb, C9, Ca3,
Carhsp1, Cavin3, Ccdc126, Cd1d1, Cd36, Cd74, Cdc42, Cdc50a, Cdh1, Cdo1, Cfi, Churc1, Cideb, Cisd1, Clp1, Clpx, Comt, Cops4, Cox7b, Cpa1, Cpb2, Crot, Csad, Csde1, Cth,
Cul3, Cxcl12, Cxxc5, Cyp2e1, Cyp2f4, Cyp4f6, Cyp7a1, Dab2ip, Decr1, Depp1, Dgat2, Dlc1, Dnajc9, Dnpep, Dpyd, Dpys, Echdc2, Echs1, Eef1b2, Ehhadh, Ei24, Etfb, Faap24, Fabp7, Fads1,
Fads2, Fahd2a, Fasn, Fbp1, Fbxo9, Fbxw5, Fcna, Fetub, Flna, G0s2, G6pc1, Gbe1, Gc, Gckr, Gdi2, Ghdc, Gjb1, Glul, Gne, Gnmt, Gucy1b2, Gusb, H1f0, Hacd2, Hal,
Hao2, Hibadh, Hmgb2, Hnrnpm, Hp, Hrg, Hsd17b2, Hsd17b6, Hspb3, Iah1, Ibsp, Inhbe, Isca2, Itih3, Itih4, Itm2c, Jun, Katnbl1, Kcna2, Laptm4b, Lcat, Lcp1, Ldha, Ldhal1, Lhpp,
Lias, Lipc, Lman1, LOC100125365, LOC366772, LOC685548, Lrp1, Ltap1, Lyz2, Macrod1, Man1a1, Map2k5, Mgat3, Mgat4b, Mmp2, Mpp1, Mrfap1, Mrpl15, Mrpl16, Mrpl28, Mrpl41, Mrps35, Mrps5, Mrps7, Napa,
Naxd, Ndufb5, Ndufv2, Nfe2l2, Nfib, Nit2, Notch2, Npc2, Nptxr, Nrep, Nsdhl, Oaf, Otc, Pabir1, Pacc1, Pah, Pccb, Pdia5, Pecr, Pemt, Perp, Pfdn5, Pgap6, Phb2, Pigr,
Pitpnb, Pklr, Plaat3, Plac8, Plcg1, Plpp3, Pmpca, Pmvk, Prdx4, Prg2, Prkd3, Prlr, Prodh2, Prph, Pts, Pyroxd2, Rab29, Rarres2, Rbis, Rbp1, Rcbtb2, Retsat, RGD1565157, Rida, Rmnd5a,
Rnase4, Rnf10, Rnf103, Rpl6, Rpp14, Rps8, RT1-Da, S100a4, S100a9, Scarb1, Scp2, Sdhb, Secisbp2l, Selenop, Selenow, Serpina3c, Serpina3m, Serpind1, Serpini2, Sert1, Sf3b2, Shmt2, Slc10a1, Slc19a2, Slc22a7,
Slco2b1, Smad5, Snw1, Sparc, Spp2, Sptbn1, Srd5a1, Stac3, Stat2, Stmn1, Sult2a1, Sypl1, Timm10, Tln2, Tmcc2, Tmed7, Tmem183a, Tmem256, Tmpo, Tnfrsf9, Tsc22d1, Tspan12, Txn1, Tyrobp, Ugp2,
Upb1, Urod, Vamp4, Vtn, Xpo7, Zfand6

Gene list: Letrozole-250 mg/kg in Corn Oil-Rat-Liver-5d
